Paraoxonase Proapopotic Pseudomonas Aeruginosa GSE65935 2
Mus musculus, Enrichr library RNAseq Automatic GEO Signatures Mouse

Study: GSE65935
Set type: genes differentially expressed between conditions of a GEO RNA-seq study

Up-regulated or higher (250):
Nid1 Col12a1 Antxr1 Cxcl12 Hs6st2 Fgf2 Vcan Furin Ccn2 Myl9 Isoc1 Fstl1 Sqle Adgrl2 Plaat3 Gm15459 Crmp1 Cnn2 Scarb1 Ncam1 Mrc2 Rcn3 Ckap4 Mme Slc39a10
Nrep Pxdn Nt5dc2 Scd2 Unc5b Bicc1 Serpinf1 Tmem119 Tubb4b Loxl2 Cercam Angptl2 Lsp1 Serpine1 Fabp5 Col1a2 Igfbp7 Hmgcr Lox Elk3 Rpl37a P4ha1 Tmem98 Pcdhgc3 Spsb1
Fbn1 Pdgfc Kank2 Crabp1 Nuak1 Rsu1 Rrbp1 Thy1 Rbms3 Adamts5 Bhlhe40 Rnase4 Dbn1 Fam114a1 Bnip3 Grem2 Akt1 Cald1 Lbh Ctxn1 Clip3 Fdps Fasn Fkbp9 Cd109
Marcks Cyp51 Ddah1 Lifr Pdlim2 Lmna Ddah2 Col3a1 Lasp1 Slc6a6 Pdia6 Maged2 Idh1 Idi1 Palld Ctdsp2 Nedd9 Ftl1-ps1 Actr1a Ptk7 Galnt17 Aspn Cavin1 Ak1 S100a4
Tenm3 Stard4 Trp53inp2 Kif20a Emp1 Gask1b Maged1 E2f6 Thbs1 Insig1 Entrep3 Cav1 Ost4 Bgn Plod2 Actb Creb3l2 Elovl6 Col6a1 Tagln Ehd2 Acat2 Sulf2 Akap12 Tmsb10
Ldlr Mxd4 Ttyh3 Sertad4 Vcl Lss Gnai2 Gtse1 Snx24 Ccdc80 P3h1 Pros1 Vim Lrrc17 Rflnb Dynlt1f Cdkn1a Tram1 Surf4 Sc5d Tcaf1 Cd81 Capn2 Actg1 Ahnak2
Gsn Sec23a Tuba1a Cdh11 Scd1 Tpm1 Fstl3 Itgb5 Arl6ip1 Dhcr24 Slc7a3 Ldha Creb3l1 Fzd2 Ogn Acly Fkbp10 Jpt1 Myo1b Flna Flt1 Sorcs2 Hsd17b7 Dstn Pcyox1
Ccn4 Kdelr1 Srebf2 Emp3 Fermt2 Hspa8 Eno3 Nrp1 Pdgfrb Zfp9 Tuba1b Cdkn2b Fbln5 Hmgcs1 Col1a1 Arhgap31 Col5a2 Snx7 Map3k20 B3galnt1 Anxa6 Prss23 Nsdhl Ccng1 Fat1
Plcb4 Marcksl1 Flrt2 Tns1 Slc25a1 Pdia5 Zmat3 Fhl1 Ftl2-ps Tnc Igf1r Pgam1 Col6a2 Tmsb4x Pmepa1 Mmp14 Tmem263 Sparc Loxl3 Mvd Tubb5 Fdft1 Mex3a Lrrc15 Plxna1
Fads2 Tln2 Mical2 Ahcyl Tgfb3 Septin9 Fat4 S100a11 Ephx1 Rnf150 Sec24d Fn1 Midn Myh9 Acta2 Ctxnd1 Adgre5 Tubb6 Dhcr7 Tmem43 Chd3 Rcn1 Postn Slc66a3 Col5a1

Down-regulated or lower (250):
Zfas1, Tmcc3, Kitl, Shmt2, Hspa4l, Cyb5r1, Scrn1, Rrm2b, F11r, Parp12, Trim12a, Prmt3, Fuca2, Clcn3, Tor1aip2, Parp10, Fam171b, Gpnmb, Tnfaip3, Ccl2, Rnf213, Ifit3, Zfp655, Atp6v1h, Sqstm1,
Oas1b, Bax, Ddx21, Tlr2, Usp18, Wdr12, Samd9l, Phf10, Dhrs9, Nop56, Gbp2, Cth, Ifitm3, Efna5, Wdr75, Rpl3-ps1, Erlin1, Zfpm2, Znfx1, Pag1, Cobll1, Ptx3, Herc6, Esf1, Retreg1,
Parp9, Runx3, Il1rl1, Dtx3l, Lgals3, Rps3a2, Slc1a5, Ifih1, Tlk2, Nfib, Cpox, Naa25, Antxr2, Saa3, RP24-560O24.2, Maf, Oasl1, Apmap, Mitd1, Rab32, Stbd1, Sh3bgrl2, Sirt1, Azin1, Isg15,
Rnf114, Sgms2, Got1, Tgtp1, Tmem176b, Ifi211, Adh7, Eif2ak2, Stat2, Xaf1, H3f3b, Resf1, Wdr43, Aldh1l2, Irgm2, H2-D1, Ezr, Capza1-ps1, Slc7a11, Ptprk, Gxylt2, Gadd45a, Tor1aip1, Hmga1, Cxcl10,
Tcea1, Gvin2, Ly6c1, Slc30a4, Rigi, Cmpk2, Zc3hav1, Igtp, Gbp3, Mef2a, Cxadr, Cryzl1, Casp4, Ube2l6, Stx3, Plscr1, Cep85, Irgm1, Sft2d2, Slc12a2, Stard5, Cebpg, Crabp2, Ifi27, B2m,
Psph, Cdk6, Sp100, Cd47, Lgals8, Heatr1, Helz2, Btg1, Creb5, Eps8, Slit2, Tap1, Csf1, Ccdc47, Zbtb20, Herpud1, Ifrd1, Chac1, Polr1a, Oas3, Acer3, Ifi44, Rbm39, Cdsn, Steap2,
Noc3l, Mt2, AIM1, Ifit1, Myc, Ldlrad3, Aftph, Gabpb2, Irf9, Ltv1, Elovl7, Parp14, Usp36, Abraxas1, Lrrc8d, Slc6a9, Ccl5, Gtpbp2, Neo1, Mlkl, Wars1, Pvr, Ifit2, Htra1, Trim56,
Cgas, Rbpj, Txnip, Slc23a2, Ftl1, Sema3c, Slc7a1, Uap1l1, Rsad2, Leprotl1, Tma16, Reep6, Odc1, Sat1, Rif1, Oas2, Bst2, Stc2, Ifi204, Gbp7, Stat1, Epha2, Trim25, Wdr77, Nop58,
Dcp2, Tlr3, Lgals3bp, Ascc3, Sdad1, Chka, Slfn9, Gm6548, Nop14, Trim30a, Gbp6, Adi1, Nmi, Rps3a3, Otud4, Tor3a, Trim21, Ube2g2, Adar, Oasl2, Apol9a, Btaf1, Cgnl1, Atf6, Tdrd7,
Tmem176a, Mdn1, Ghitm, C3, Mtm1, 9930111J21Rik2, Nub1, Crebrf, Eea1, H2-K1, Pawr, Cldn12, Atf3, Ciart, Tapbp, Ddx60, Gnl3, Cyld, Msln, Tgfbr3, Ccar1, Steap1, Rtp4, Rab39b, Ppp1r15a
